Gene list: Nortriptyline
Species: Homo sapiens
Database: Enrichr library LINCS L1000 Chem Pert Consensus Sigs
Set type: genes differentially expressed after treatment with a drug or compound
Resource: https://maayanlab.cloud/sigcom-lincs/#/Download

Up-regulated or higher (246):
MYL6B, CCNB2, MPP1, HSD11B1, UPF3A, SLC39A8, IFRD2, COLEC12, DDIT4, WBP2, SOX9, CSRP2, LPIN1, DEFB1, CETN2, FADS2, SLC6A14, TCN1, CD86, HNMT, SLC67A1, CEACAM5, PHLDA1, OLFM4, CDK14,
SNCA, ST6GALNAC2, CCR1, CRNN, TPP1, MFSD1, RNASE1, FDFT1, TSPO, CCNG2, CYP27A1, CEACAM6, FCGR2C, SREBF2, TM7SF2, SLC2A10, CLU, OXTR, SRC, KLF5, WDTC1, RNF167, GATA2, SLC7A11, HOOK2,
SERPINA1, DUSP6, ARL6IP5, GPX4, SERF2, GPSM2, PGD, TNFAIP2, DNAJB6, DHCR24, TACSTD2, MCOLN1, BHLHE41, GSTP1, FKBP14, SH3YL1, NSDHL, S100A14, OPTN, TALDO1, HERPUD1, PLSCR3, HSD17B7, ERG28, PROM1,
APLP2, MKNK2, AUTS2, MEIS1, LGALS1, DACH1, NPC2, MAP7, PCOLCE2, QPRT, IFITM1, DAPK1, CRISP3, ZBED2, ZSWIM8, MEF2C, AHNAK2, BLNK, ZNF185, ACAT2, NEBL, DIPK1A, RAP1GAP, TM4SF1, GSTA4,
F5, PLBD1, SPRR1B, LCN2, LDLR, HMGCS1, FADS1, DST, LAMP1, ELOVL6, RNASET2, SCEL, IDI1, ACSL1, DKK1, TRIM29, GSDME, ATP6V0E2, NR2F1, GLUL, ACP5, SERPINB5, NEU1, RHOB, ALOX5,
FXYD3, BAMBI, TRIB2, KLK11, LTF, NCF2, RAB5B, IL1RN, GPX1, KLK6, S100A12, MACF1, EBP, SPAG4, SC5D, MMP12, GALNT1, QPCT, ITGB1BP1, LMO4, TGM1, S100A2, CSTA, GM2A, TPCN1,
PEBP1, HSPA2, BANK1, GAS1, TOX, FCGR2A, CTSH, SDC1, ROBO1, ECM1, S100P, SIRT3, SPARC, CST1, SERPINI1, NUPR1, SCD, ALDH3B1, GOLGA8H, CLIC3, SLPI, SCARA3, FUCA1, TF, HOPX,
PIP, CSTB, TNNT1, PHF1, CYP51A1, TRAPPC3, GPX2, SLC47A1, PPL, STUB1, PPP2R2B, CAPG, CEMIP, PRKCA, SFN, ANXA3, ODAM, FBP1, TSPAN4, SSBP2, EPHB2, C2CD5, SQLE, LYPD3, RRBP1,
CHI3L1, FOXN3, INSIG1, TNFSF13, KRT15, PIP5K1B, GALNT3, SLC5A6, FCGR2B, WASHC4, CORO1C, CYBB, SQSTM1, FDPS, DPYSL2, LTA4H, GPNMB, ZFP36L2, HMGCR, TNFSF10, LY86, TLE4, WIPI1, KRT7, CRYBG1,
PAN2, RHCG, ALDOC, ARHGEF3, POU2AF1, BAZ2B, FGFR3, ALDH2, DDAH2, TRPS1, CST3, DHCR7, TBC1D31, MSMO1, SH3BGRL3, SYNJ2, LSS, AQP9, RAB40B, TWIST1, SLC7A5

Down-regulated or lower (249):
ABCA8, ABCD3, ABCG1, ADA, ADGRF5, ADGRL4, ADH1B, AEBP1, AK2, AKAP12, ANGPT2, APBB2, AQP8, ARMCX2, ARPP19, ASPA, ASPN, ASS1, ATP1A2, ATP1B3, B4GALT1, BACH2, BEX3, BTBD3, BTG3,
C3, C7, CA12, CA2, CALCA, CCDC86, CCL20, CCT3, CD2AP, CD36, CD93, CDC25A, CDC42, CDC42SE1, CDH19, CDO1, CHST1, CIAO3, CILP, CISD1, CLCA1, CLEC2B, CLPX, COL15A1, COL3A1,
COL4A1, COL4A5, CPSF6, CRLF1, CXCL2, CXCL8, CYC1, CYCS, DCTPP1, DLC1, DLD, DMD, DNAJA3, DNASE1L3, EDN1, EGR3, EIF3M, ENPEP, EPB41L3, EPCAM, ESM1, EXT1, F12, F2RL1, FABP4,
FABP5, FADS3, FAF2, FASTKD3, FBXO11, FGA, FGG, FGL2, FLT1, FRZB, FUT1, GAL, GCG, GCH1, GFRA1, GIMAP6, GOLM1, GPA33, GPR88, GUCA2A, HEY2, HLA-DPB1, HLA-DQA1, HNRNPAB, HOXB2,
HOXB5, HOXB6, HOXB7, HOXC10, HOXC6, HSD17B2, HSPA8, HSPA9, HSPG2, HTRA2, IDH3A, IKBKE, IL27RA, IL6, ILF2, ISG20, ITM2C, JAG1, KIF20A, KIF2A, KLF9, LAMA4, LEPROTL1, LGALS3BP, LPAR2,
LPL, LUM, MAOB, MAPKAPK2, MCL1, MFNG, MOB4, MPO, MRPL15, MRPL22, MRPL46, MRPL9, MRPS2, MS4A12, MT1F, MT1H, MT1M, MT1X, MYC, MYOF, NCAM1, NCAPD3, NDUFA8, NDUFB5, NDUFB6,
NDUFS3, NELL2, NES, NETO2, NID1, NID2, NNMT, NOLC1, NOP16, NOTCH4, NPM1, NPTX2, NPY1R, NR4A2, NR5A2, NRIP1, NRN1, NVL, OLFM1, OLFML2A, P2RY14, PBLD, PCDH17, PCK1, PCSK6,
PDE10A, PDZK1, PEG3, PELO, PFN2, PLPP1, POLE3, POLR2I, POSTN, PPP1R1A, PRAME, PRELID3B, PRKAG2, PRKAR2B, PRMT5, PSMA4, PSMD12, PTGER3, PTPRM, PTS, PXDN, RAD51C, RASL12, RBM3, RETREG1,
RGCC, RPS4Y1, RTN1, RUVBL1, S1PR1, SCD5, SELENOW, SFXN1, SGCB, SH3TC1, SLC26A2, SLC26A3, SMYD2, SNAI2, SNAPC5, SNRPE, SPARCL1, SPON1, SST, SSX1, STEAP1, STK10, SYNPO, TBXA2R, TCEAL9,
TCP1, TENT4A, TFF3, THAP11, THBS1, TIMM17A, TIMM9, TMEM204, TMPO, TMSB15A, TNFAIP8, TRAPPC4, TRIM14, TSPAN13, UCK2, UGT2A3, UGT2B17, UQCRC2, UQCRFS1, VDAC3, WDR74, WTAP, ZG16, ZNF589
